Set: CRCGN015_MCF10A.TP53.M_24H:M12
Species: Homo sapiens
Database: Harmonizome dataset Carcinogenome Chemical Perturbation Carcinogenicity Signatures
Description: methylhydrazine sulfate 11.2 um perturbation at 24 h in MCF10A.TP53.M (Carcinogenome)
Set type: small molecule perturbation
Association: gene-small molecule perturbation associations by differential expression of gene following small molecule perturbation
Measurement: gene expression by L1000 assay

Increased expression (25):
SLC37A4, CNPY3, NARS2, CLNS1A, ACAA1, AAMDC, AGR2, CNRIP1, TIAM1, PKN1, ALG8, PDLIM1, THAP12, ADRB2, NR1D2, ADCY7, REV1, COA4, TATDN2, OLFML2B, SNRPF, MAST2, NUCKS1, CKAP5, EVL

Decreased expression (26):
ACOT9 HMG20B HAT1 CTNND1 CANT1 FASTKD5 VDAC1 YME1L1 LOC127933115 PERP PLA2G7 SYNGR2 SIL1 CHST15 KRT14 IFT22 DHX57 TXNDC15 MMRN2 SPTLC3 ADAMDEC1 CD9 PRDX4 ATF3 PRICKLE3
RTL10
